CPC014 A375 6H-s1095-10.0
Homo sapiens, Enrichr library LINCS L1000 Chem Pert

Set type: genes differentially expressed after treatment with a drug or compound
Resource: https://clue.io/

Up-regulated or higher (49):
- ACOT9 (acyl-CoA thioesterase 9)
- ACOX1 (acyl-CoA oxidase 1)
- AK2 (adenylate kinase 2)
- AKR1C3 (aldo-keto reductase family 1 member C3)
- APOE (apolipoprotein E)
- ARIH1 (ariadne RBR E3 ubiquitin protein ligase 1)
- ATP5MG (ATP synthase membrane subunit g)
- C1orf35 (chromosome 1 open reading frame 35)
- C6orf62 (chromosome 6 open reading frame 62)
- CALCRL (calcitonin receptor like receptor)
- CAPN9 (calpain 9)
- CCDC144A (coiled-coil domain containing 144A)
- CCNA1 (cyclin A1)
- CD8B (CD8 subunit beta)
- CDC20 (cell division cycle 20)
- CEP68 (centrosomal protein 68)
- CHRDL1 (chordin like 1)
- CLN5 (CLN5 lysosomal BMP synthase)
- CLU (clusterin)
- COL18A1 (collagen type XVIII alpha 1 chain)
- COPS7B (COP9 signalosome subunit 7B)
- COPS8 (COP9 signalosome subunit 8)
- COPZ2 (coat protein complex I subunit zeta 2)
- CORO1A (coronin 1A)
- CPN2 (carboxypeptidase N subunit 2)
- CREBL2 (cAMP responsive element binding protein like 2)
- CREG1 (cellular repressor of E1A stimulated genes 1)
- CTNNA1 (catenin alpha 1)
- CYP2A7 (cytochrome P450 family 2 subfamily A member 7)
- DMAC2 (distal membrane arm assembly component 2)
- DNAH3 (dynein axonemal heavy chain 3)
- DST (dystonin)
- DUSP22 (dual specificity phosphatase 22)
- ELK1 (ETS transcription factor ELK1)
- ENSA (endosulfine alpha)
- FAS (Fas cell surface death receptor)
- FBXL12 (F-box and leucine rich repeat protein 12)
- H2AX (H2A.X variant histone)
- HERC6 (HECT and RLD domain containing E3 ubiquitin protein ligase family member 6)
- KIR3DL1 (killer cell immunoglobulin like receptor, three Ig domains and long cytoplasmic tail 1)
- MAP3K4 (mitogen-activated protein kinase kinase kinase 4)
- NOLC1 (nucleolar and coiled-body phosphoprotein 1)
- NR0B1 (nuclear receptor subfamily 0 group B member 1)
- NR0B2 (nuclear receptor subfamily 0 group B member 2)
- PLEKHH3 (pleckstrin homology, MyTH4 and FERM domain containing H3)
- PLS1 (plastin 1)
- PPIG (peptidylprolyl isomerase G)
- TRIM2 (tripartite motif containing 2)
- ZNF586 (zinc finger protein 586)

Down-regulated or lower (53):
- ACSBG1 (acyl-CoA synthetase bubblegum family member 1)
- ACTR2 (actin related protein 2)
- ACVR1 (activin A receptor type 1)
- ADRB3 (adrenoceptor beta 3)
- AKT3 (AKT serine/threonine kinase 3)
- ARHGAP25 (Rho GTPase activating protein 25)
- ARID5B (AT-rich interaction domain 5B)
- ATAD3A (ATPase family AAA domain containing 3A)
- B3GALT1 (beta-1,3-galactosyltransferase 1)
- BHLHE40 (basic helix-loop-helix family member e40)
- BMP4 (bone morphogenetic protein 4)
- BPHL (biphenyl hydrolase like)
- CACNA1G (calcium voltage-gated channel subunit alpha1 G)
- CBS (cystathionine beta-synthase)
- CCHCR1 (coiled-coil alpha-helical rod protein 1)
- CDH3 (cadherin 3)
- CEP76 (centrosomal protein 76)
- CISD1 (CDGSH iron sulfur domain 1)
- CROCC (ciliary rootlet coiled-coil, rootletin)
- CYP1A1 (cytochrome P450 family 1 subfamily A member 1)
- CYP2A7P1 (cytochrome P450 family 2 subfamily A member 7 pseudogene 1)
- CYP3A4 (cytochrome P450 family 3 subfamily A member 4)
- DCLK2 (doublecortin like kinase 2)
- DDX3X (DEAD-box helicase 3 X-linked)
- DMAC2L (distal membrane arm assembly component 2 like)
- FAM13B (family with sequence similarity 13 member B)
- FBN1 (fibrillin 1)
- FBXO21 (F-box protein 21)
- FHL2 (four and a half LIM domains 2)
- FNDC3A (fibronectin type III domain containing 3A)
- GRB10 (growth factor receptor bound protein 10)
- H3C8 (H3 clustered histone 8)
- HLA-DMA (major histocompatibility complex, class II, DM alpha)
- HR44
- HRC (histidine rich calcium binding protein)
- IFNA14 (interferon alpha 14)
- JMJD6 (jumonji domain containing 6, arginine demethylase and lysine hydroxylase)
- JPT2 (Jupiter microtubule associated homolog 2)
- LINC01565 (long independently transcribed non-coding RNA 1565)
- MAPKAPK2 (MAPK activated protein kinase 2)
- METRN (meteorin, glial cell differentiation regulator)
- MOG (myelin oligodendrocyte glycoprotein)
- MSH6 (mutS homolog 6)
- NOC2L (NOC2 like nucleolar associated transcriptional repressor)
- NOP56 (NOP56 ribonucleoprotein)
- PTPN1 (protein tyrosine phosphatase non-receptor type 1)
- PYGL (glycogen phosphorylase L)
- RECK (reversion inducing cysteine rich protein with kazal motifs)
- RFX5 (regulatory factor X5)
- RPAP1 (RNA polymerase II associated protein 1)
- RUVBL1 (RuvB like AAA ATPase 1)
- SH3BP5 (SH3 domain binding protein 5)
- ZNF395 (zinc finger protein 395)
